Organism: Homo sapiens
Source: Harmonizome dataset LINCS L1000 CMAP Signatures of Differentially Expressed Genes for Small Molecules
Set type: small molecule perturbation
Association: gene-small molecule associations by differential expression of gene following small molecule perturbation
Measurement: gene expression by L1000 assay

Increased expression (82):
- EPHX1 (epoxide hydrolase 1)
- S100P (S100 calcium binding protein P)
- EZR (ezrin)
- HTATIP2 (HIV-1 Tat interactive protein 2)
- PDZK1IP1 (PDZK1 interacting protein 1)
- EEF1A2 (eukaryotic translation elongation factor 1 alpha 2)
- MTHFD2 (methylenetetrahydrofolate dehydrogenase (NADP+ dependent) 2, methenyltetrahydrofolate cyclohydrolase)
- ITGBL1 (integrin subunit beta like 1)
- SRGN (serglycin)
- CRIP1 (cysteine rich protein 1)
- TAGLN (transgelin)
- S100A14 (S100 calcium binding protein A14)
- ASPN (asporin)
- ALOX5AP (arachidonate 5-lipoxygenase activating protein)
- DCN (decorin)
- CYTIP (cytohesin 1 interacting protein)
- RPS4Y1 (ribosomal protein S4 Y-linked 1)
- EVI2B (ecotropic viral integration site 2B)
- CYP2B7P (cytochrome P450 family 2 subfamily B member 7, pseudogene)
- CYBB (cytochrome b-245 beta chain)
- ALDH3A1 (aldehyde dehydrogenase 3 family member A1)
- FXYD3 (FXYD domain containing ion transport regulator 3)
- NUPR1 (nuclear protein 1, transcriptional regulator)
- MOCOS (molybdenum cofactor sulfurase)
- PYCR1 (pyrroline-5-carboxylate reductase 1)
- TCTA (T cell leukemia translocation altered)
- PTGIS (prostaglandin I2 synthase)
- NNMT (nicotinamide N-methyltransferase)
- RHOA (ras homolog family member A)
- GOLM1 (golgi membrane protein 1)
- MLPH (melanophilin)
- RNF187 (ring finger protein 187)
- RNASE1 (ribonuclease A family member 1, pancreatic)
- VAT1 (vesicle amine transport 1)
- TSC22D1 (TSC22 domain family member 1)
- LCN2 (lipocalin 2)
- TRIB2 (tribbles pseudokinase 2)
- ASNS (asparagine synthetase (glutamine-hydrolyzing))
- CYP4B1 (cytochrome P450 family 4 subfamily B member 1)
- CLDN10 (claudin 10)
- FABP4 (fatty acid binding protein 4)
- MSMB (microseminoprotein beta)
- ANPEP (alanyl aminopeptidase, membrane)
- WFDC2 (WAP four-disulfide core domain 2)
- PSAT1 (phosphoserine aminotransferase 1)
- CPA3 (carboxypeptidase A3)
- JAG1 (jagged canonical Notch ligand 1)
- MYL9 (myosin light chain 9)
- CFB (complement factor B)
- RARRES2 (retinoic acid receptor responder 2)
- GARS1 (glycyl-tRNA synthetase 1)
- BPIFA1 (BPI fold containing family A member 1)
- MAPT (microtubule associated protein tau)
- TARS1 (threonyl-tRNA synthetase 1)
- BAD (BCL2 associated agonist of cell death)
- TRAF5 (TNF receptor associated factor 5)
- CFD (complement factor D)
- RBM3 (RNA binding motif protein 3)
- RGCC (regulator of cell cycle)
- CRISPLD2 (cysteine rich secretory protein LCCL domain containing 2)
- DEFB1 (defensin beta 1)
- SCNN1A (sodium channel epithelial 1 subunit alpha)
- TSC22D3 (TSC22 domain family member 3)
- CCDC92 (coiled-coil domain containing 92)
- LRRC15 (leucine rich repeat containing 15)
- PHYH (phytanoyl-CoA 2-hydroxylase)
- AGR2 (anterior gradient 2, protein disulphide isomerase family member)
- PAPSS2 (3'-phosphoadenosine 5'-phosphosulfate synthase 2)
- AKR1C1 (aldo-keto reductase family 1 member C1)
- ME1 (malic enzyme 1)
- KLF2 (KLF transcription factor 2)
- CEBPD (CCAAT enhancer binding protein delta)
- SULT1A1 (sulfotransferase family 1A member 1)
- ADH1B (alcohol dehydrogenase 1B (class I), beta polypeptide)
- 1060P11.3
- ECI1 (enoyl-CoA delta isomerase 1)
- PHGDH (phosphoglycerate dehydrogenase)
- EIF4EBP1 (eukaryotic translation initiation factor 4E binding protein 1)
- CEACAM6 (CEA cell adhesion molecule 6)
- TMC5 (transmembrane channel like 5)
- KRT19 (keratin 19)
- KCNJ16 (potassium inwardly rectifying channel subfamily J member 16)

Decreased expression (61):
APOBEC3B, ARID5B, ARL4C, ASPM, ATAD2, BMP2, CALR, CCNA2, CCNE2, CD24, CDK1, CSRP2, DLGAP5, DNAJC9, DNM1L, DTL, DUSP6, ENC1, EZH2, FABP5, FOSL1, FOXG1, FST, GINS2, GPNMB,
HK1, HSD17B2, HSPH1, IL13RA2, IL1RN, KIF20A, KRT17, KRT6B, MYCBP, NFIB, OPN3, PCNA, PLTP, RFC5, RPL37A, RRM2, SERPINB2, SERPINB5, SFRP1, SHC1, SLC5A3, SLCO4A1, SMC4, SPRR1A, SPRR1B,
SPRY2, STC1, STOM, TM4SF1, TMEM158, TNC, TOP2A, TUBB4B, TYMS, VSNL1, YKT6

Gene list: BRD-K99964838_bosutinib_HCC515_24_h_3.33_um
